CRCGN009_HEPG2_24H:G05
Homo sapiens, Harmonizome dataset Carcinogenome Chemical Perturbation Carcinogenicity Signatures

mepyramine 2.48 um perturbation at 24 h in HEPG2 (Carcinogenome)

Set type: small molecule perturbation
Association: gene-small molecule perturbation associations by differential expression of gene following small molecule perturbation
Measurement: gene expression by L1000 assay

Increased expression (44):
PNKP TIAM1 CYCS PFKL SQOR HLA-DMA UBQLN2 DHX29 IKZF1 ABHD6 GATD3 HLA-DRA IL2RG LOC122526780 MMP1 SLC27A3 GATA3 ST3GAL5 NUDT9 GALNT12 IL1R2 PPARG PWP2 BACE2 SFTPB
KNTC1 MTREX CHEK2 SNCA MYLK XPNPEP1 SATB1 TRAPPC10 KIFAP3 TEX10 SELENOW SLC16A1 SLC6A8 CHP2 CEACAM7 TXNIP PIGR HCLS1 MMP3

Decreased expression (37):
- ST6GALNAC2 (ST6 N-acetylgalactosaminide alpha-2,6-sialyltransferase 2)
- PLK1 (polo like kinase 1)
- TP53BP2 (tumor protein p53 binding protein 2)
- IARS2 (isoleucyl-tRNA synthetase 2, mitochondrial)
- COG2 (component of oligomeric golgi complex 2)
- PUF60 (poly(U) binding splicing factor 60)
- PEG10 (paternally expressed 10)
- TLCD3A (TLC domain containing 3A)
- SNX11 (sorting nexin 11)
- TLE1 (TLE family member 1, transcriptional corepressor)
- NRIP1 (nuclear receptor interacting protein 1)
- ZNF586 (zinc finger protein 586)
- DNM1L (dynamin 1L)
- CSK (C-terminal Src kinase)
- DNTTIP2 (deoxynucleotidyltransferase terminal interacting protein 2)
- TXNDC9 (thioredoxin domain containing 9)
- TARBP1 (tRNA guanosine 2 -O-methyltransferase TARBP1)
- BCAS4 (breast carcinoma amplified sequence 4)
- PNPLA3 (patatin like domain 3, 1-acylglycerol-3-phosphate O-acyltransferase)
- SLC7A5 (solute carrier family 7 member 5)
- SCRIB (scribble planar cell polarity protein)
- TCEAL4 (transcription elongation factor A like 4)
- BIK (BCL2 interacting killer)
- MVP (major vault protein)
- THEM6 (thioesterase superfamily member 6)
- MLC1 (modulator of VRAC current 1)
- GNAS (GNAS complex locus)
- DAAM1 (dishevelled associated activator of morphogenesis 1)
- SLC52A2 (solute carrier family 52 member 2)
- YAF2 (YY1 associated factor 2)
- MAP4K4 (mitogen-activated protein kinase kinase kinase kinase 4)
- ANXA9 (annexin A9)
- CERS2 (ceramide synthase 2)
- TNFRSF21 (TNF receptor superfamily member 21)
- TNFRSF12A (TNF receptor superfamily member 12A)
- PTPN14 (protein tyrosine phosphatase non-receptor type 14)
- TNFAIP8L2-SCNM1 (TNFAIP8L2-SCNM1 readthrough)
